Organism: Homo sapiens
Source: Harmonizome dataset LINCS L1000 CMAP Signatures of Differentially Expressed Genes for Small Molecules
Set type: small molecule perturbation
Association: gene-small molecule associations by differential expression of gene following small molecule perturbation
Measurement: gene expression by L1000 assay

Increased expression (53):
HSPH1 LEF1 DOCK4 TRIM2 EFNB2 HMOX1 GAS6 KCTD5 NRIP1 SORBS2 GUCY1A1 IL7R ID1 PIK3CA JMJD6 HSPA1A IER5 MEF2C XCL1 CDKN1A RGS5 ID3 GABRP HSPB8 GATA2
BHLHE40 ADGRE5 PTPRC GEM ATF3 FGFR2 TGFA SERPINA1 KLHL21 ATP8A1 DNAJB1 1060P11.3 MAN2A1 HLA-DQA1 SMYD2 LCK SLIT2 PLCB1 ADGRL2 SNAP23 SLC2A3 RGCC MAN1A1 TXNRD1 SEL1L3
KCNJ2 KRT19 HSPA6

Decreased expression (36):
- MBP (myelin basic protein)
- RCAN1 (regulator of calcineurin 1)
- TXNIP (thioredoxin interacting protein)
- ITGB6 (integrin subunit beta 6)
- HOOK2 (hook microtubule tethering protein 2)
- MAP7 (microtubule associated protein 7)
- AMIGO2 (adhesion molecule with Ig like domain 2)
- TFF1 (trefoil factor 1)
- H3-3B (H3.3 histone B)
- IL1B (interleukin 1 beta)
- CDH3 (cadherin 3)
- ABCC5 (ATP binding cassette subfamily C member 5)
- SRI (sorcin)
- PLOD2 (procollagen-lysine,2-oxoglutarate 5-dioxygenase 2)
- GRB14 (growth factor receptor bound protein 14)
- SRPX (sushi repeat containing protein X-linked)
- MARCKS (myristoylated alanine rich protein kinase C substrate)
- ICAM1 (intercellular adhesion molecule 1)
- ZDHHC11 (zDHHC palmitoyltransferase 11)
- PNMA2 (PNMA family member 2)
- ST6GALNAC2 (ST6 N-acetylgalactosaminide alpha-2,6-sialyltransferase 2)
- SUPV3L1 (Suv3 like RNA helicase)
- SPINK2 (serine peptidase inhibitor Kazal type 2)
- F3 (coagulation factor III, tissue factor)
- PLK1 (polo like kinase 1)
- PTPRZ1 (protein tyrosine phosphatase receptor type Z1)
- TGFBR2 (transforming growth factor beta receptor 2)
- MATN2 (matrilin 2)
- JADE2 (jade family PHD finger 2)
- IGFBP5 (insulin like growth factor binding protein 5)
- PLP1 (proteolipid protein 1)
- SCD (stearoyl-CoA desaturase)
- SPINK1 (serine peptidase inhibitor Kazal type 1)
- AREG (amphiregulin)
- S100B (S100 calcium binding protein B)
- RAD51C (RAD51 paralog C)

Gene set: BRD-A24396574_celastrol_HME1_3_h_0.12_um
